# GSE95685 4 V 5 TCPOBOP MOUSE

Organism: Mus musculus
Source: Enrichr library RummaGEO DrugPerturbations 2025
Set type: genes differentially expressed after treatment with a drug or compound
Resource: https://rummageo.com/

Up-regulated or higher (378):
Vim, Tcf24, Cyb5a, Rps27l, Ide, ZNF174, Cpeb3, Hsd11b1, Ginm1, Trip4, Glrx, Enpp5, Slc15a5, Slc26a1, Saraf, Scp2, Zhx3, Meig1, Cyp4b1, Ola1, Hycc2, Simc1, Itga1, Pstk, Rps23,
Tomt, Xirp1, Rbbp4, Mtmr7, Ero1b, Btg3, Rfx3, Prmt8, Ccdc3, Myct1, Ints10, Srd5a1, Hspa13, Gja5, Hsd17b2, C1galt1, Podxl, Gpr17, Klhl2, Lactb2, Chml, Surf4, Spryd7, Tmem64, Naaladl2,
Pdilt, Clec14a, Pkdrej, Ipp, Ormdl1, Sdf2l1, Tfcp2l1, Ptgr3, Tbcel, Or52h1, B2m, Elovl3, Col6a2, Mal2, Tgfbr2, Elovl1, Cds2, Gm2a, Tmem59, Mdfic, Coa5, Ggta1, Sdr9c7, Slc30a1, Pitx3,
Slc30a4, Cfap20, L2hgdh, Clic5, Tmc7, Prkar2a, Acvrl1, Dcaf17, Gprin3, Rpl23a, Ddx24, Glod4, Zfp128, Cyb5r3, Fez2, Ttr, Rarres1, Lrrc3, Dzip3, Arhgap31, Pigl, Nr6a1, Tmtc1, Lactb, Odc1,
Stbd1, Ntn1, Atrnl1, Dclre1c, Kcnj2, Nox4, Tsku, Esco1, Arsb, Zfp768, Snx29, Anxa1, Arl15, Usf3, Perp, Zfp3, Lmbrd2, Exosc8, Mmp2, Gclm, Rnf130, Atxn10, Rfxap, Foxa1, Mcur1,
Nedd9, Ston1, Hspa1a, Timm21, Styk1, Sqstm1, Fth1, Exph5, Cyp1a1, Zfp518b, Irs1, Ciapin1, Rpl39, Bhlhe40, Hmgn3, Cdc25a, Slc43a2, Mims2, Eif3j1, Prok1, Adcy8, Ryk, Cmtm4, Ackr5, Fdx1,
Marveld1, P2ry12, Arpp19, Nudt7, Pcca, Serpind1, Fads6, Abcc2, Angpt2, Mrpl57, Adap2, Ubqln2, Thrb, Ttc39c, Cep76, Pyurf, Chpt1, Lap3, Mmrn2, Klf3, Gask1a, Ormdl3, Cpne3, Vcl, Dnajc10,
Rplp1, Gfod1, Serpinb10, Nr3c1, Orai3, Rgs5, Rpl32, Dph6, Thoc3, Lin7a, Tlcd4, Slc29a3, Itm2b, Ankrd33b, Gadd45b, Nexmif, Rps3, Mad1l1, Calcr, Grtp1, Il2ra, Timp3, Fzd1, Pgp, Mcph1,
Dnase1l3, Zfp706, Rnf125, Tmem200a, Pgrmc1, Rhobtb3, Fam168a, Slc17a5, Znrf2, Dnajb12, Sacs, Sfr1, Sypl1, Nde1, Smad9, Lyrm7, Sar1b, Psip1, Ikbkg, Snapc3, Alas1, Kpnb1, Fsaf1, Fmo5, Cdadc1,
Col3a1, Insc, Dpy19l4, Hes2, Hacd4, Senp5, Pon3, Rpl35, Ugt3a1, Pdp2, Taf1d, Itga8, Rab5if, Fam149a, Kdelr2, Ppib, Cavin1, Tubb4b, Lamp1, Mpc1l, Slfnl1, Antxr2, Atpsckmt, Ctsd, Rps25,
Pigh, Fabp1, Abcg2, Ankrd39, Sparc, Snap29, Kdr, Usp46, Cxadr, Pygl, Klhl42, Plk4, Septin9, Elovl2, Pdha1, Slc17a8, Rbm47, Lcp1, Mgst1, Abcg1, Me1, Pdik1l, Frzb, Lama3, Dtx4,
Zfp148, Pdxdc1, Nap1l1, Ldah, Zkscan7, C8b, Reep5, Pla2g12a, Nek2, Bnip3l, Itgav, Ndufa6, C2cd4a, Enah, Fgd4, Etfbkmt, Ubxn2a, Pdia4, Gdf2, Slc25a37, Pcgf3, Klhl1, Alas2, Ampd1, Olfm3,
Xk, Plpp1, Fzr1, Rpl35a, Dusp16, Serac1, Slc10a2, Pigk, Ahr, Psmb7, Tor1b, Dpys, Cetn3, Glrx5, Rgs3, Mast1, Fzd7, Ergic1, Hnmt, Gprc5c, C6, Fzd4, Pm20d2, Ppia, Plekhb2,
Nars2, Peak1, Txnl1, Pcdh12, Tmem204, Polk, Erlin2, Aga, Ilf2, Krtcap2, FTL, Mims1, Tmed10, Pmepa1, Egln3, Cdc42se1, Ak4, Dpy19l3, Sec11c, Cnih1, Mipol1, Glo1, Tmco1, Cyp2u1, Creg1,
Arl6ip1, Ephb2, Serinc5, Skp2, Ubxn8, Mdh1, Pgam1, CYP2F1, Shoc1, Tmem79, Grin3a, Vps26b, A1cf, Zxdc, G6pdx, Cass4, Pgk1, Ptdss1, Akap12, Lpl, Rpn2, Pdpr, Amn1, Rps11, Sh3bgrl2,
Ostn, Commd7, Gpr88

Down-regulated or lower (404):
A1bg, Ablim2, Acrbp, Acss3, Acvr1b, Acvr2b, Adamtsl4, Adgra1, Adprs, Agmat, Akap1, Alg13, Amigo2, Ankrd13d, Ankrd24, Ano3, Aopep, Ap1m1, Ap3d1, Ap4m1, Ap5z1, Arap3, Arhgap29, Arhgef10l, Arid1a,
Arl13b, Arl6ip4, Arrdc4, As3mt, Asgr2, Aspdh, Aspg, Atp6v0d2, B4galnt1, B4galt3, Bad, Banp, Best1, Bin2, Birc2, Bmper, Bms1, Borcs7, Brd4, Cables1, Cables2, Cacna1a, Cant1, Capn15, Carmil2,
Ccdc138, Ccdc157, Ccdc163, Ccdc22, Ccdc62, Ccdc88c, Ccdc97, Ccm2l, Cenpm, Cfap96, Cgnl1, Chd3, Chrne, Cic, Ciz1, Clcn6, Clk2, Cnot12, Cnot3, Col5a1, Coq2, Coq3, Creb5, Crtc2, Crybg1,
Ctso, Cul9, Cux2, Cybc1, Cyp17a1, Dapk1, Dcaf15, Dct, Ddx23, Dedd, Dennd4b, Dgkg, Cit, Dlg1, Dlg4, Dll1, Dmgdh, Dnajc7, Dnase1l2, Dnhd1, Dqx1, Dtx3, Elf3, Ercc2, Ercc5,
Ermap, Esr1, Esrrg, Ess2, Evc2, F12, F7, Fam234b, Fbrs, Fbxo7, Fchsd2, Fes, Fhip2b, Fignl2, Flot1, Flot2, Fmo3, Fpgs, Frmd3, Fxr2, Fxyd1, Gabbr1, Garin3, Garin5a, Gbx1,
Gcc1, Gdi1, Ggt5, Gigyf1, Gmeb2, Gnaz, Golga2, Got1, Gps2, Gpsm1, Gpx6, Gramd1a, Gramd1c, Grik5, Gstt4, Gtf3c2, Gtpbp2, Hdac6, Hes7, Hgfac, Hhipl2, Hlx, Hnrnph3, Hoxb3, Hs6st1,
Icosl, Ifnlr1, Ikbkb, Il18, Inpp5b, Inpp5k, Insyn2a, Ip6k2, Irak1bp1, Irf9, Itga5, Itga7, Kctd6, KIAA1755, Kif5a, Klhdc1, Klhdc8b, Klhl26, Kmt2b, Kmt2d, Kri1, Larp1, Nrl, Lgals4, Lgr5, Lime1,
Lingo4, Lman2l, Lmo2, Lmo7, Sap25, Lrrc9, Mamstr, Man2c1, Mapk11, Mapt, Mark2, Mark4, Mat1a, Mcrs1, Mcu, Med12, Med15, Mfsd2a, Mical3, Mif4gd, Mllt6, Mlxipl, Mob3c, Mroh9, Msantd2,
Msh5, Msln, Mtnr1b, Nmi, Napa, Naprt, Nav2, Nckipsd, Ncoa6, Ndrg2, Nelfb, Nemp2, Nrf1, Nfkbib, Nipal1, Nisch, Nlrp6, Nnmt, Noxa1, Nr1h2, Nr1h4, Sf1, Nudt3, Numb, Nupr1,
Opn1sw, Otud5, Otud7b, P2rx5, Paf1, Parp10, Parp12, Pcp4l1, Pcsk5, Pcyt2, Pde1b, Pdgfb, Pelp1, Pex19, Pgap6, Phf1, Phkg1, Phldb2, Pipox, Plekha4, Plekha6, Plekhg2, Plppr1, Plppr4, Pm20d1,
Pnpla2, Pold3, Polr2a, Pou2f2, Prickle3, Prkag1, Prom2, Psmb10, Psmb8, Ptpn13, Ptpn23, Ptpn6, Pxn, R3hdm2, Rab11b, Rab20, Rabggta, Rasa3, Rasgrp2, Rbfox2, Rbm10, Rcsd1, Pan2, Renbp, Rfc2,
Rhbdf2, Ripor3, Rnd1, Rnf166, Rnf25, Rps6kb2, Rsph4a, Rtel1, Sack1h, Safb2, Sall1, Sapcd1, Sart1, Sart3, Sbk1, Sdr42e1, Sec24b, Sec31a, Sema4a, Sepsecs, Septin1, Setd1a, Sez6l2, Sfmbt2, Sh3rf2,
Shank3, Shc1, Shmt1, Siah2, Sigirr, Sin3b, Sirt2, Ski, Slc12a9, Slc13a3, Slc13a5, Slc16a5, Slc17a1, Slc25a19, Slc25a27, Slc25a28, Slc9a1, Slu7, Smoc1, Snai2, Soat2, Sp8, Spink5, Srcap, Srrt,
Srsf4, Ssbp4, St3gal4, Stambpl1, Stat2, Stat5b, Stk11, Stmp1, Strn4, Stx11, Stx4a, Stxbp2, Sult1a1, Supt5, Surf2, Sybu, Syde1, Syne4, Taf15, Tap2, Tbc1d19, Tbc1d2b, Tbc1d8, Tbx3, Tcf7,
Tchp, Tead3, Tepsin, Thpo, Tjap1, Tle2, Tln1, Tmco4, Tmem239, Tmem265, Tmem94, Tnfaip6, Tnip1, Tnrc6c, Tpra1, Trafd1, Trim24, Trim41, Trim68, Trir, Trmt1l, Trpc4, Trpv1, Ttll6, U2af2,
Uba7, Ube2e2, Ubp1, Ubtf, Ubxn11, Unk, Usf2, Usp4, Vav1, Vegfa, Vps51, Vps52, Wdr13, Wdr41, Wwp2, Xylb, Yju2b, Zbtb48, Zcchc8, Zfhx4, Zfp335, Zfp42, Zfp488, Zfp653, ZNF384,
ZNF446, ZNF707, Zyx

Study: GSE95685
